# NVP-ADW742

Organism: Homo sapiens
Source: Enrichr library LINCS L1000 Chem Pert Consensus Sigs
Set type: genes differentially expressed after treatment with a drug or compound
Resource: https://maayanlab.cloud/sigcom-lincs/#/Download

Up-regulated or higher (249):
TIPARP, POLD4, GDF15, TNFSF10, FAP, ENPP2, IRS1, SVIL, FOSB, PPL, DUSP5, MSMB, HSD17B7, TSPAN1, RAB5B, ABCA8, TP63, GDI1, ITGB5, NEFH, CITED2, SIK1, ACVR1B, PLAU, PTK2,
GBP2, FBLN1, AOX1, CD70, HOXD1, CYP51A1, AHR, HOXA5, CXCL10, ST3GAL5, ADCY1, TFPI, DUSP6, SLC6A8, INHBA, HSD17B2, MYH11, JUP, EGR1, SPRY1, HSD17B11, SQLE, CALCOCO1, INSIG1, RTN2,
TSC22D3, FOXO4, LAMA3, CCNG2, CREG1, CHRDL1, EIF1AY, COL15A1, FUT8, LUM, KDSR, CRYBG1, TGIF1, FABP4, BTG2, TPSB2, SERPINF1, SNX10, YBX3, LSS, STAT6, FUCA1, EGR3, SPOCK1, BICC1,
P2RY13, CCN2, NET1, TGFA, CARD10, AHNAK2, TPSAB1, CST3, FEZ1, CDKN1C, CLDN1, ESYT1, GPR87, PCNA, GALNT14, SFRP1, SYNE2, JADE2, MGLL, CAV1, TENT5A, ACKR1, SLC27A2, SMPDL3A, DPYSL2,
MET, SYT1, KCNS3, MSMO1, HBP1, KLHDC2, SLC38A2, PRG2, TGFBI, TRIM22, QPCT, CD46, ST6GALNAC2, IDI1, HMGB3, SERPINE2, RPS4Y1, MARCKSL1, IGF1, RTN1, GEM, FBLN2, TFPI2, STOM, NR2F2,
DEPTOR, EPS8, PROCR, TSPAN4, SEMA3C, GNG11, SC5D, CHIC2, HMGA2, CCN1, NR4A2, ZBTB16, TGFBR2, RNF128, TCN1, DCLK1, NBL1, PTHLH, PDGFRL, KIAA0930, INTS3, GAS1, NR4A1, PKM, CLEC2B,
IER3, ADAMTS1, SLC37A4, ITGA3, CASP10, CDC42EP3, TNIP1, TOP2A, TIMP3, LDLR, SCNN1A, ADIRF, SUPV3L1, HMGCR, TBC1D9, LRP10, FZD6, RAB13, LXN, SPRY2, PDK4, EFNA1, FASN, AZGP1, BCAP31,
NT5E, SLC31A2, ERBB3, IRS2, HPGD, ST18, SGK1, MAF, FHL2, AQP3, DUSP4, WEE1, GPNMB, GALNT6, CD55, DCN, IFITM1, AKR1C3, KCNJ15, ORAI3, CXCL9, CTBP2, HMGCS1, CXCL12, WDTC1,
ITPRID2, SNAP25, VAT1, CDKN2C, L1CAM, THBS2, FHOD3, NPC1, FDPS, PCBP2, RBPMS, RGS2, SCD, ALOX15B, SLC6A15, ELK3, SETBP1, LGR4, DNAJA3, NKG7, PXDN, APOD, CTSK, GPX3, NSDHL,
SVEP1, ALDH1A3, CLCA2, MYC, CEACAM6, HLA-DPA1, GAREM1, ACSL1, SLCO4C1, MAMLD1, ADH1B, PTGER4, EGR2, DHCR24, RPS6KA5, ZCCHC24, MFAP5, LY6E, PAN2, LGALS3BP, AKR1C2, KDM5D, CDIPT, BASP1

Down-regulated or lower (242):
LRRC17, ACTR2, CCT8, ASNS, TFF3, SLC5A6, CDH1, ESM1, AGT, IKBKE, LMO4, SLC7A11, SLC4A4, USP7, NEK4, PODXL, ASRGL1, UCHL3, XBP1, APBB2, GFOD1, PREB, GFPT1, DLD, AQP4,
DDIT4, CXCL5, ENC1, DUOX2, MSX1, SLC26A3, SPP1, PEG3, RPL26L1, STT3A, SERPINB1, GATAD2A, SEC24D, KRT10, MAP2K6, BAG2, TXNRD1, ARL4A, LIMCH1, PTX3, HNMT, BAMBI, IDE, DIO2, LYRM4,
UGT2B17, TGFB2, RBP1, ALDH2, SCGB2A1, AHSG, HSPH1, TREM1, EREG, CEBPG, CXCL3, LTF, HDDC2, PTDSS1, TFRC, GJA1, PKIG, SCG2, GRK3, MRPS10, SSX2IP, PDE8B, EIF2S3, SRPRB, PI3,
ARPP21, TLR4, ADA, GFAP, U2AF1, GPM6B, IGFBP5, ATP5MG, NES, SH3BGR, SDF2L1, HSD11B2, CAPN6, CCDC47, PROM1, GASK1B, IGFBP2, RCAN1, SSBP1, TMEM38B, CSNK1A1, CRABP1, PIK3C2B, ALOX5AP, LCP1,
PHACTR1, ZIC1, DLK1, TCAF1, PITX1, GLIPR1, ARMCX2, JMJD6, TF, CEP63, MMP12, PECR, EBAG9, PHGDH, FKBP14, NEBL, ARL3, TYRP1, ALB, ACSS3, ADM, DHRS11, SELENBP1, CAP2, CYCS,
FABP1, PLOD2, CXCL8, PRAME, BCAT1, SERPINA3, RBM28, ARMCX3, NUP205, NRCAM, TUBB2B, SLC7A1, SCRG1, FBXO11, OXSR1, LEF1, NUP37, POLR2G, ZNF226, IGFBP1, BCL2A1, PPID, AGO3, DIRAS3, PNO1,
SLC39A8, AFP, HACD2, NGLY1, PSAT1, STC2, PALLD, TIMM22, ABCG2, COX7A2L, PCDH9, REG3A, CPQ, NFAT5, APOA2, UBE2E1, SLN, DDX10, HIGD1A, ROCK2, FKBP11, TRPS1, TSLIG3A, TSPAN5, SEC61G,
RGS4, RAB25, MFHAS1, PUDP, PSMA7, PDIA3, APOB, MTERF3, PCDH17, CLDN7, SLPI, S100A7, TRAPPC3, SLC7A5, AKR1B10, SAMSN1, SDC2, DNAJC7, TOX3, FASTKD1, CDC27, NME1, TPST2, TAF15, MIS18A,
TUBB2A, KCTD20, RIOX2, HSPA5, CD36, GOLT1B, ANXA6, AMD1, MANF, ARL1, MGP, ICAM2, REG1A, CHCHD3, MRPL35, MPPED2, FCGBP, ACTR3B, ATP1B1, DRC9, HILPDA, CNOT4, TMEM168, PFN2, LEFTY1,
RCN1, RCHY1, PTP4A3, SSR1, SSR3, CHI3L2, COPS4, FAM107A, IFRD1, STK3, OARD1, NOTCH3, TMEM47, AZIN1, COL5A1, EIF2B3, XPOT
